# GABBR2 knockdown 96h PC3

Organism: Homo sapiens
Source: Enrichr library L1000 Kinase and GPCR Perturbations
Set type: genes differentially expressed after knockdown, knockout, mutation or overexpression of the named gene
Resource: https://clue.io/

Up-regulated or higher (300):
AAR2, ABCC9, ABCD2, ABL2, ABRAXAS2, ACOT11, ACSM1, ACSS3, ACVR1B, ADGRG2, AFF1, AFF4, AGGF1, AGRP, AGTPBP1, AHCTF1, AHR, ANGEL1, APC, ARPP19, ASB7, ASIC2, ASTN1, ATF7, ATP5IF1,
ATP5MG, ATP6V1D, ATP9A, B3GALT4, BICRA, BIN3, BLCAP, BMP3, BMPR2, BTBD18, C11orf71, C22orf31, C5AR2, CACNG2, CADM4, CADPS2, CBLB, CCDC69, CCDC93, CCN2, CD2AP, CDH4, CDK13, CDK20, CDK5RAP1,
CERS6, CES1, CHERP, CHMP1A, CHN2, CHPT1, CLCN6, CNOT8, COL4A1, COX4I1, COX6B1, CPSF4, CSNK1G3, CUL4B, CYP2A7, CYTH2, DDX28, DDX43, DENND2A, DENND2D, DENND6B, DIO2, DIO3, DIPK2B, DLG1,
DLG2, DOCK9, DSC2, DSCC1, DUSP21, EDC3, EEA1, ELMO3, EPB41L5, EPCIP, FABP2, FEM1C, FGF20, FOLR2, FOS, FOSL2, FOXA1, FRMD4A, FSCN3, FSHB, GBX1, GDNF, GID8, GJA4, GNA15,
GNAO1, GNB5, GPATCH2, GPR22, GPRC5C, GRIA3, GRM1, GRM3, GRM8, GRPEL1, GSTO1, GTF2A1, GTF3C1, HDAC11, HEATR3, HES1, HOXC11, HOXD11, HPS6, HTR2B, HTR3B, IFNA17, IGHA1, IL12RB2, ING2,
IRAK3, IVD, JAKMIP2, KCNJ12, KCTD14, KDM7A, KLHL36, KRT19P2, KRT36, LAMA2, LAT2, LINC02249, LINC03124, MAGEA11, MAP2K5, MCCC1, MEF2C, MEGF6, MGAT4A, MOB4, MOCOS, MOGAT2, MON2, MOSPD1, MPI,
MRPL22, MRPL35, MRPL39, MRPL41, MRPS31, MYEF2, MYO10, MYO16, NAA15, NCF4, NDUFA2, NEURL1, NEUROG3, NIPAL2, NOS1, NR2E1, NRG2, NUDT13, NXPH3, OLFML1, OPN1SW, OPRM1, OR2B6, OR7E156P, ORC5,
OSBP, OSBPL7, OSTM1, PABPC1, PAPPA2, PAX3, PCDH8, PCDHGA10, PCDHGA3, PCDHGC3, PDPR, PDS5B, PDSS2, PGS1, PHB1, PHGDH, PLA2G10, PLA2G2E, POLR1C, POSTN, PPCDC, PPFIA2, PPIEL, PPP1R12B, PPP3CA,
PRAMEF10, PRPF6, PRR15L, PRRG3, PSG7, PSMD10, PTCD2, PTEN, PTPN11, PTPN2, PTPRR, RAB40AL, RAB4A, RAD51B, RANBP10, RANBP9, RBM15, RBM39, RBM4, RBM48, RERE, RGL1, RHEB, RLBP1, RMC1,
RNF122, RNF138, RNF8, RPL6, RPL7, RPS14, RSL24D1, RUVBL1, SAMD4B, SAP18, SBNO1, SCNN1A, SETD2, SIVA1, SKA1, SLC20A2, SLC24A2, SLC39A1, SLC6A5, SLC9A2, SLC9A3, SLC9A5, SMAD9, SMG8, SNX16,
SRSF5, SSX3, ST14, ST20, ST3GAL6, ST7, STARD13, STAT2, TAB2, TAF7L, TBC1D30, TBR1, TCP1, TFIP11, TJP1, TJP3, TLL2, TMOD1, TNPO3, TRAF3IP2, TRIM23, TRMT9B, TRPM6, TTC22, TTTY14,
UBR2, UBXN2B, UTS2, VAPA, VPS13D, VPS26A, WASL, WNT16, WNT6, WSCD2, XCR1, XPA, XPNPEP2, YEATS4, ZBED1, ZC3H11A, ZFHX2, ZFP36, ZFY, ZNF226, ZNF287, ZNF3, ZNF467, ZNF629, ZNF770

Down-regulated or lower (300):
DMWD, ROM1, FUBP1, CHD9, KHNYN, HTN1, NTN3, TM2D1, DKK3, FGF23, TNPO2, MUC8, NTF3, MAN1A2, EEF2KMT, LIMS2, EPN1, NPEPL1, CENPO, METTL13, CYP2A7P1, LFNG, MYRF, ARID3B, GNPDA1,
PARK7, NASP, SNRPA, NCLN, MPZL1, OSGEPL1, SCAMP4, MAP1LC3C, CCDC28B, MIOS, YIPF1, UBE3C, SPAG11A, SIM1, CACNG5, LOC80054, CLN3, SLC22A11, GLI2, BCAS2, PLXNB1, TDRD1, GPR37L1, POMT2, OVOL2,
PSMB6, ITGB5, TBXAS1, UTP14A, RBM26, P3H2, CAMKK2, ANAPC13, SLIT3, TBC1D29P, DHRS1, TRAP1, OCA2, ZC4H2, CORO1B, VPS54, TRPC7, BASP1, NUDCD3, EMC1, GJA8, DCAF15, DYNLT1, DNAJC13, ZP2,
PBOV1, USP21, SLC66A3, RAB36, TUBB7P, CHM, EXOG, C2orf42, KIR2DS1, OTUD7B, TSSK2, CRYBB2, SRPX2, NXPH4, AFF3, UROS, CCDC33, DCAF4, TNFRSF10D, NOL12, RTN4, PRKACG, ICOSLG, CCL17, CST8,
APOBEC1, SEC24D, GPR137, CROT, HJURP, EPO, CHAC1, KLHL1, SCNN1D, TEAD4, AURKC, SLC52A2, RAD51, RASA3, CNN2, TNFSF18, PGK2, BTBD2, MFSD12, FAM120C, PRKN, LDHB, MCM3, ADM2, ZNF671,
ADISSP, DKFZP434A062, FAM20B, RGS14, SLC4A7, GMEB1, LOC100287590, LOC100287483, MLL4, NQO2, CCDC134, SPATA31C2, ADGRD2, AKAP4, DNAJC3, TAPT1, SLC25A42, RRP9, PLD3, IGHG1, MRPL28, PIN1, MAP2K1, TMED10, MAST2,
SMG7-AS1, CNBP, DICER1, SDHB, OR3A2, VPS45, GABRG3, DZIP3, NRXN3, KLHL27, GVINP1, ZNF639, PUF60, TAF1A, PPIL2, LOC100131532, EPB41L4A-DT, FGF16, OXCT1, WDR62, CBL, EEF1E1, TIMM17A, KLF12, CHRNG,
OR52A1, TCF3, PIDD1, PCDHB1, MPPED1, LINC00652, LRP8, PDHA2, GNRH2, PTPA, DMC1, RPLP1, CCNA1, CUBN, NEUROG2, GLRA1, NRTN, HCFC2, MPHOSPH9, GRN, MTNR1B, DSC1, WNT3, SLC17A1, CDX4,
LOC100294145, ZNF771, ZCWPW1, SMG6, FGF18, NIN, VARS1, DCAF17, SH3BP4, ASPSCR1, ANO2, EYA3, MYL10, UNC93A, MINDY1, TBL1Y, GNLY, RPS16, PKD2L1, STK25, SLC19A3, HDLBP, SLC13A4, LOC79999, MICU1,
SLC22A17, OSTF1, FGF5, DSTNP2, WNT8B, MUC6, ABCC4, TRBV10-2, CHEK1, KCNQ2, NBR1, SEMG2, SKIC8, KIF17, MAFK, SPARC, ARID3A, LOC100507630, TNP2, FXN, CD180, NAGLU, KIAA0509, SLC16A8, PPP6R2,
OR2J2, ACTN3, RNF7, ATP2C1, GMNN, CALY, RHOBTB1, SETD4, LINC00260, XRCC3, GPS1, AP3B1, MPO, SNHG3, KIAA0319, SBF1, RNASEH2B, MFF, LBX1, IL12A, KIAA0040, HTR7P1, SEMA4A, KRT83, PRRG2,
MRPS2, TFEB, ABCB8, LOC100507424, RFX1, BUB1, PIGV, PSD, GSTP1, ASB1, CNKSR2, MAP3K12, B4GALT7, TP73, RALB, COA4, GBX2, ILK, MED20, ZNF76, SNTG2, DDC, SEMA6C, RCAN3, FAM162A
